Organism: Homo sapiens
Source: Harmonizome dataset CMAP Signatures of Differentially Expressed Genes for Small Molecules
Set type: small molecule perturbation
Association: gene-small molecule associations by differential expression of gene following small molecule perturbation
Measurement: gene expression by microarray

Increased expression (99):
- AAAS (aladin WD repeat nucleoporin)
- ABHD3 (abhydrolase domain containing 3, phospholipase)
- ABI2 (abl interactor 2)
- ACTN2 (actinin alpha 2)
- ADK (adenosine kinase)
- AHCYL2 (adenosylhomocysteinase like 2)
- AKT3 (AKT serine/threonine kinase 3)
- APOC4 (apolipoprotein C4)
- ARHGAP10 (Rho GTPase activating protein 10)
- ARHGEF7 (Rho guanine nucleotide exchange factor 7)
- ARID4A (AT-rich interaction domain 4A)
- ATP2B1 (ATPase plasma membrane Ca2+ transporting 1)
- ATP9B (ATPase phospholipid transporting 9B)
- BTN3A2 (butyrophilin subfamily 3 member A2)
- CBFA2T2 (CBFA2/RUNX1 partner transcriptional co-repressor 2)
- CD84 (CD84 molecule)
- CEP63 (centrosomal protein 63)
- CFAP74 (cilia and flagella associated protein 74)
- CHD3 (chromodomain helicase DNA binding protein 3)
- CIAO1 (cytosolic iron-sulfur assembly component 1)
- CLCN7 (Cl-/H+ antiporter 7)
- CRTAP (cartilage associated protein)
- CTSB (cathepsin B)
- DNAAF2 (dynein axonemal assembly factor 2)
- DUSP2 (dual specificity phosphatase 2)
- EDEM3 (ER degradation enhancing alpha-mannosidase like protein 3)
- EFCAB14 (EF-hand calcium binding domain 14)
- ETS2 (ETS proto-oncogene 2, transcription factor)
- EVI5 (ecotropic viral integration site 5)
- FAM222B (family with sequence similarity 222 member B)
- FBXW11 (F-box and WD repeat domain containing 11)
- FCGRT (Fc gamma receptor and transporter)
- FGFR1 (fibroblast growth factor receptor 1)
- FOXJ3 (forkhead box J3)
- GPSM3 (G protein signaling modulator 3)
- GTF3C1 (general transcription factor IIIC subunit 1)
- GYPB (glycophorin B (MNS blood group))
- HADHA (hydroxyacyl-CoA dehydrogenase trifunctional multienzyme complex subunit alpha)
- HMGN5 (high mobility group nucleosome binding domain 5)
- IL2RB (interleukin 2 receptor subunit beta)
- KCNS1 (potassium voltage-gated channel modifier subfamily S member 1)
- KIF3C (kinesin family member 3C)
- LIN7C (lin-7 cell polarity scaffold C)
- LUZP1 (leucine zipper protein 1)
- MAPK3 (mitogen-activated protein kinase 3)
- MBIP (MAP3K12 binding inhibitory protein 1)
- ME1 (malic enzyme 1)
- MED7 (mediator complex subunit 7)
- MGAM (maltase-glucoamylase)
- MOB3B (MOB kinase activator 3B)
- MORC3 (MORC family CW-type zinc finger 3)
- MPZ (myelin protein zero)
- MST1L (macrophage stimulating 1 like (pseudogene))
- NAA50 (N-alpha-acetyltransferase 50, NatE catalytic subunit)
- NACA4P (NACA family member 4, pseudogene)
- NHLRC2 (NHL repeat containing 2)
- NTRK3 (neurotrophic receptor tyrosine kinase 3)
- NUDT2 (nudix hydrolase 2)
- NUFIP1 (nuclear FMR1 interacting protein 1)
- OPRPN (opiorphin prepropeptide)
- ORAI2 (ORAI calcium release-activated calcium modulator 2)
- PELI1 (pellino E3 ubiquitin protein ligase 1)
- PIK3IP1 (phosphoinositide-3-kinase interacting protein 1)
- PLCD1 (phospholipase C delta 1)
- PNISR (PNN interacting serine and arginine rich protein)
- PPP1R13L (protein phosphatase 1 regulatory subunit 13 like)
- PRIM2 (DNA primase subunit 2)
- PTP4A1 (protein tyrosine phosphatase 4A1)
- QTRT1 (queuine tRNA-ribosyltransferase catalytic subunit 1)
- RB1 (RB transcriptional corepressor 1)
- RDH14 (retinol dehydrogenase 14)
- RGS1 (regulator of G protein signaling 1)
- RIOK3 (RIO kinase 3)
- RNF170 (ring finger protein 170)
- RPL35A (ribosomal protein L35a)
- SEC23B (SEC23 homolog B, COPII component)
- SGSM3 (small G protein signaling modulator 3)
- SH2D1A (SH2 domain containing 1A)
- SLC17A4 (solute carrier family 17 member 4)
- SLC22A14 (solute carrier family 22 member 14)
- SLC28A1 (solute carrier family 28 member 1)
- SLC29A3 (solute carrier family 29 member 3)
- SLC66A2 (solute carrier family 66 member 2)
- SLC7A9 (solute carrier family 7 member 9)
- SLC8B1 (solute carrier family 8 member B1)
- SOCS5 (suppressor of cytokine signaling 5)
- TAF12 (TATA-box binding protein associated factor 12)
- TANK (TRAF family member associated NFKB activator)
- TFDP2 (transcription factor Dp-2)
- TINF2 (TERF1 interacting nuclear factor 2)
- TPRA1 (transmembrane protein adipocyte associated 1)
- TRAPPC11 (trafficking protein particle complex subunit 11)
- TRD (T cell receptor delta locus)
- UBE4B (ubiquitination factor E4B)
- UBXN8 (UBX domain protein 8)
- WIZ (WIZ zinc finger)
- ZNF160 (zinc finger protein 160)
- ZNF335 (zinc finger protein 335)
- ZNF426 (zinc finger protein 426)

Decreased expression (99):
ABCB7 ABHD18 ACOT8 ACVR2B ALDH3B1 APEX2 APH1B AQP2 ARHGEF18 ARMC7 ARPC1A ASCC1 B3GNT1 BAHD1 C11orf68 C3 CCDC25 CCNL2 CDCA3 CDIP1 CEND1 CLDN15 CLN6 CLPB COPS7B
COQ4 COQ6 DEF8 DHX32 ECD EDAR ELP4 ERO1A ETV6 EXD2 FLCN FOSL1 GIT1 GMEB1 GOLGA7 GPNMB GSR GSTM3 H1-4 INAVA INO80D IRF2BP1 ITGA10 KIZ KLHL12
KPTN KRI1 MATK MLPH MON1B MTHFS MUC3A MUL1 MYO9A NPLOC4 NSUN3 NUDT4 P2RX4 PAFAH1B3 PCBD1 PIM2 PISD PTPRCAP RIDA RNF115 RNF144A RPS6KA4 SATB1 SELP SEMA4D
SESN1 SGTA SHPK SLC16A10 SLC25A15 SLC31A2 SNRNP35 SNX6 SPRING1 SRRD SSNA1 STAC STRA13 STX4 TAF15 TERT TLCD3A TM7SF2 TMEM230 TYW2 UBE2O UNC13B WDR46 ZMYM3

Gene set: pheniramine-1992
